Gene set: LTC4S
Species: Homo sapiens
Database: Harmonizome dataset CM4AI KOLF21J CRISPRi Gene Perturbation Atlas
Description: leukotriene C4 synthase. The MAPEG (Membrane Associated Proteins in Eicosanoid and Glutathione metabolism) family includes a number of human proteins, several of which are involved the production of leukotrienes. This gene encodes an enzyme that catalyzes the first step in the biosynthesis of cysteinyl leukotrienes, potent biological compounds derived from arachidonic acid. Leukotrienes have been implicated as mediators of anaphylaxis and inflammatory conditions such as human bronchial asthma. This protein localizes to the nuclear envelope and adjacent endoplasmic reticulum. [provided by RefSeq, Jul 2008] (NCBI Entrez Gene Database, 4056)
Set type: gene perturbation
Association: gene-gene perturbation associations by differential expression of gene A following perturbation of gene B
Measurement: gene expression by RNA-seq

Increased expression (196):
FIGN, COLEC10, SLC26A1, NPPC, SLC46A3, MAGEA4, WTIP, ATG9B, RPAP3, ZNF467, WDR87, ADAMTS3, PDE6A, TLE6, LIPJ, ISM2, TBX22, ZNF98, GZF1, WEE2, NDRG1, LAPTM5, CASP5, TM4SF20, ADTRP,
TRIM77, FAM221B, LRRC10B, KCNE2, CX3CR1, GPATCH3, LRRC61, SLC37A2, RMI1, TRIM74, REN, KCNRG, CXorf65, WT1, HBA1, AIFM3, TRAFD1, PAX8, FAM86B1, GIMAP4, ALPK2, MPL, AMBP, IFT70A, NIBAN3,
H3-5, MMP24OS, CAVIN2, GBP1, RAG2, YIPF7, ST6GALNAC3, ZIC2, DERPC, AJM1, PALS2, CFAP97D2, ACP7, OR52P1, MINDY4B, CLEC20A, GSTT4, TAFA1, DIPK1C, CABCOCO1, LITAFD, DUSP5, ASB11, CMAS, ABHD15,
PIWIL3, INSRR, TBX3, ZAN, MIP, PDE1B, SCRT2, GDF6, ROPN1, HNF1B, MUSTN1, CYP2C8, PIRT, BDKRB1, FOXC1, KCND3, BAALC, NDP, SDR16C5, CIDEB, NUFIP1, NOX1, KLHL41, NMRAL1, GOLGA6A,
CALHM3, CPA2, CLEC4E, GABRR3, TBXA2R, ENTPD3, GET4, TNXB, APOB, YTHDF2, A3GALT2, CCL25, SHOX2, TTLL10, EDN1, CLDN34, ADGRA1, GSTT2B, BAHCC1, TAT, FLRT3, ANAPC5, GPC6, RBBP8NL, CAPSL,
LMAN1L, MEIS2, CCNA1, KDM1B, GOLGA8K, SOSTDC1, DOCK7, ISL2, ZCCHC18, EMILIN3, FBXO40, UTS2B, PRR35, FGR, TF, AMH, TPPP2, PHOX2A, PRDM12, HNRNPH1, GPRC5D, MMP13, ANXA9, ANXA1, MMEL1,
ADAM29, PF4V1, PPP1R3D, AMDHD1, ZNF396, ASCL5, OR4D9, SLC22A9, GPAT2, PNLDC1, CCDC83, GRM6, ZNF487, IFI27, IRX5, CD226, TGM2, TGM1, GABRG1, SLC24A2, TBC1D28, TMIGD2, KANK4, PRSS55, TCF21,
ZMYND15, PHOSPHO1, C8orf58, ITLN1, EPX, HTR4, NNMT, TMPRSS12, CACNA2D4, SLCO1C1, POTEJ, ALG9, MGAT4C, PCK2, MAST2, H2BC15, TINF2, ARL8A, SEC31A, SLC12A4, NECAP1

Decreased expression (107):
- CHL1 (cell adhesion molecule L1 like)
- HORMAD2 (HORMA domain containing 2)
- SLC26A7 (solute carrier family 26 member 7)
- C1orf53 (chromosome 1 open reading frame 53)
- TOM1L1 (target of myb1 like 1 membrane trafficking protein)
- ZNF747 (zinc finger protein 747)
- SOX6 (SRY-box transcription factor 6)
- UPK3B (uroplakin 3B)
- RTCB (RNA 2',3'-cyclic phosphate and 5'-OH ligase)
- GSPT1 (G1 to S phase transition 1)
- ZFP28 (ZFP28 zinc finger protein)
- CNTNAP4 (contactin associated protein family member 4)
- ZBTB43 (zinc finger and BTB domain containing 43)
- CACNB3 (calcium voltage-gated channel auxiliary subunit beta 3)
- RPL3L (ribosomal protein L3 like)
- MDFIC (MyoD family inhibitor domain containing)
- RBM3 (RNA binding motif protein 3)
- STEAP1B (STEAP family member 1B)
- UNC13A (unc-13 homolog A)
- RAP2A (RAP2A, member of RAS oncogene family)
- AADACL3 (arylacetamide deacetylase like 3)
- PSMC3 (proteasome 26S subunit, ATPase 3)
- FRMD1 (FERM domain containing 1)
- POLR2J2 (RNA polymerase II subunit J2)
- ZSWIM1 (zinc finger SWIM-type containing 1)
- OST4 (oligosaccharyltransferase complex subunit 4, non-catalytic)
- PPP4R3A (protein phosphatase 4 regulatory subunit 3A)
- H2BC12 (H2B clustered histone 12)
- BLTP2 (bridge-like lipid transfer protein family member 2)
- PIERCE2 (piercer of microtubule wall 2)
- FLACC1 (flagellum associated containing coiled-coil domains 1)
- NEXMIF (neurite extension and migration factor)
- SPACDR (sperm acrosome developmental regulator)
- ATP5MGL (ATP synthase membrane subunit g like)
- DNAAF10 (dynein axonemal assembly factor 10)
- PEDS1 (plasmanylethanolamine desaturase 1)
- MAP3K20 (mitogen-activated protein kinase kinase kinase 20)
- SLC7A10 (solute carrier family 7 member 10)
- FAM178B (family with sequence similarity 178 member B)
- PDE12 (phosphodiesterase 12)
- PIWIL2 (piwi like RNA-mediated gene silencing 2)
- ADPRH (ADP-ribosylarginine hydrolase)
- SAMD10 (sterile alpha motif domain containing 10)
- FBXO22 (F-box protein 22)
- CINP (cyclin dependent kinase 2 interacting protein)
- TMPRSS5 (transmembrane serine protease 5)
- COMMD3 (COMM domain containing 3)
- RHCE (Rh blood group CcEe antigens)
- EPCIP (exosomal polycystin 1 interacting protein)
- PCDHGB6 (protocadherin gamma subfamily B, 6)
- FCHO1 (FCH and mu domain containing endocytic adaptor 1)
- APBB1IP (amyloid beta precursor protein binding family B member 1 interacting protein)
- KCTD21 (potassium channel tetramerization domain containing 21)
- RARB (retinoic acid receptor beta)
- C12orf60 (chromosome 12 open reading frame 60)
- AQP5 (aquaporin 5)
- FNDC5 (fibronectin type III domain containing 5)
- ADAP2 (ArfGAP with dual PH domains 2)
- EVC2 (EvC ciliary complex subunit 2)
- PNMT (phenylethanolamine N-methyltransferase)
- SFRP2 (secreted frizzled related protein 2)
- KLK6 (kallikrein related peptidase 6)
- SYT5 (synaptotagmin 5)
- PLA2G7 (phospholipase A2 group VII)
- SERPINB8 (serpin family B member 8)
- SDR42E2 (short chain dehydrogenase/reductase family 42E, member 2)
- LRRC3 (leucine rich repeat containing 3)
- CFDP1 (chromatin remodeling protein CFDP1)
- RIPPLY2 (ripply transcriptional repressor 2)
- DCTN1 (dynactin subunit 1)
- CEL (carboxyl ester lipase)
- FAHD1 (FAH domain containing oxaloacetate decarboxylase 1)
- MMP3 (matrix metallopeptidase 3)
- USP39 (ubiquitin specific peptidase 39)
- KCNJ10 (potassium inwardly rectifying channel subfamily J member 10)
- FAM114A1 (family with sequence similarity 114 member A1)
- VPS37D (VPS37D subunit of ESCRT-I)
- ANGPTL2 (angiopoietin like 2)
- MEIOB (meiosis specific with OB-fold)
- SGK2 (serum/glucocorticoid regulated kinase 2)
- ADRA1A (adrenoceptor alpha 1A)
- SPINT4 (serine peptidase inhibitor, Kunitz type 4)
- ACADL (acyl-CoA dehydrogenase long chain)
- NR4A3 (nuclear receptor subfamily 4 group A member 3)
- MELK (maternal embryonic leucine zipper kinase)
- OTOGL (otogelin like)
- FOXJ1 (forkhead box J1)
- TESK2 (testis associated actin remodelling kinase 2)
- TRPM7 (transient receptor potential cation channel subfamily M member 7)
- GABBR2 (gamma-aminobutyric acid type B receptor subunit 2)
- HGF (hepatocyte growth factor)
- GOLGA8A (golgin A8 family member A)
- NUDT2 (nudix hydrolase 2)
- CPPED1 (calcineurin like phosphoesterase domain containing 1)
- LOC122455342 (testis-specific serine/proline-rich protein)
- ARHGAP35 (Rho GTPase activating protein 35)
- TAP1 (transporter 1, ATP binding cassette subfamily B member)
- NUP210 (nucleoporin 210)
- GALNT11 (polypeptide N-acetylgalactosaminyltransferase 11)
- SLC30A6 (solute carrier family 30 member 6)
- NOS3 (nitric oxide synthase 3)
- PXMP2 (peroxisomal membrane protein 2)
- ULK4 (unc-51 like kinase 4)
- CCBE1 (collagen and calcium binding EGF domains 1)
- PCED1A (PC-esterase domain containing 1A)
- MSRB3 (methionine sulfoxide reductase B3)
- CEP15 (centrosomal protein 15)
